Organism: Homo sapiens
Source: Enrichr library LINCS L1000 Chem Pert
Set type: genes differentially expressed after treatment with a drug or compound
Resource: https://clue.io/

Up-regulated or higher (98):
ABCA5, ADGRE5, AK2, AKT1, ANKRD26, APOE, ASMTL, ATXN2L, BTF3P11, CALHM2, CASKIN2, CDC14B, CDKN2D, CEP76, CHCHD7, CLIP1, CNOT6, COPZ1, CRIPT, CYP4B1, DCAF11, DCHS2, DNAJC28, DNASE1L2, DTNA,
EAF2, ENDOU, ENPP1, FAM182B, FOXF1, FPGS, GABRA4, HAVCR1, HBS1L, HNRNPA3, HUNK, HUS1, IGHM, IL13RA1, INPP5B, ITCH, ITGA2B, ITIH4, JMJD7, KCNJ16, KCNS1, KDM6A, KERA, KLHL26, KRT16,
KRT31, LIG3, LIMCH1, MIR9-1HG, MVB12B, NAV2, NOSIP, NPAS2, NPEPL1, NTRK2, OGFRL1, PGAM1, PKLR, PLPP3, PPARG, PPFIBP2, PPP1CC, PPP1R7, PPP2R5B, PPP2R5D, PRB1, PRKCI, PTMA, RASGRP2, REEP4,
RETREG2, RFC5, RPA1, RREB1, RRP1B, RSU1, SIGLEC8, SPICE1, STK38, SULT1E1, SYNRG, TAF6, TALDO1, TANC2, TLE6, TRIB3, UTP14A, WDR7, WFDC8, WNT7A, ZNF821, ZNF83, ZNF862

Down-regulated or lower (42):
- PLEKHH3 (pleckstrin homology, MyTH4 and FERM domain containing H3)
- STAT5B (signal transducer and activator of transcription 5B)
- CPNE3 (copine 3)
- EED (embryonic ectoderm development)
- CLDN7 (claudin 7)
- SHB (SH2 domain containing adaptor protein B)
- IL16 (interleukin 16)
- ARHGAP28 (Rho GTPase activating protein 28)
- ASGR2 (asialoglycoprotein receptor 2)
- ADCY2 (adenylate cyclase 2)
- ADRA1A (adrenoceptor alpha 1A)
- VPS26C (VPS26 endosomal protein sorting factor C)
- TMEM267 (transmembrane protein 267)
- EML3 (EMAP like 3)
- WDR26 (WD repeat domain 26)
- ATF6 (activating transcription factor 6)
- ADAM3A (ADAM metallopeptidase domain 3A (pseudogene))
- ANKRA2 (ankyrin repeat family A member 2)
- EVA1B (eva-1 homolog B)
- MX2 (MX dynamin like GTPase 2)
- CNOT3 (CCR4-NOT transcription complex subunit 3)
- ACRV1 (acrosomal vesicle protein 1)
- BATF (basic leucine zipper ATF-like transcription factor)
- ATP2B1 (ATPase plasma membrane Ca2+ transporting 1)
- CENPC (centromere protein C)
- GGTLC2 (gamma-glutamyltransferase light chain 2)
- DSG2 (desmoglein 2)
- CENPS (centromere protein S)
- SMYD3 (SET and MYND domain containing 3)
- BBS4 (Bardet-Biedl syndrome 4)
- ERBB3 (erb-b2 receptor tyrosine kinase 3)
- CAMSAP1 (calmodulin regulated spectrin associated protein 1)
- CHI3L1 (chitinase 3 like 1)
- VEGFD (vascular endothelial growth factor D)
- HNRNPDL (heterogeneous nuclear ribonucleoprotein D like)
- ARHGAP15 (Rho GTPase activating protein 15)
- IFNA2 (interferon alpha 2)
- DYNLT1 (dynein light chain Tctex-type 1)
- ARMC9 (armadillo repeat containing 9)
- RPN1 (ribophorin I)
- B3GNT1
- ACBD3 (acyl-CoA binding domain containing 3)

Gene set: CPC006 SKMEL28 6H-BRD-K53903639-80.0
